Gene list: ZDHHC13
Species: Homo sapiens
Database: Harmonizome dataset CM4AI KOLF21J CRISPRi Gene Perturbation Atlas
Description: zinc finger, DHHC-type containing 13.  (NCBI Entrez Gene Database, 54503)
Set type: gene perturbation
Association: gene-gene perturbation associations by differential expression of gene A following perturbation of gene B
Measurement: gene expression by RNA-seq

Increased expression (217):
EDAR, SAPCD1, KCNF1, DCDC2B, SLC2A2, CD86, RANBP3L, VPREB3, CD96, ZNF626, PADI3, KCNS1, MAMDC4, CPED1, CORT, TRPV3, RLN1, GREP1, TEX29, CCDC78, MEIS2, SMIM38, GMFG, SPATA45, IFI6,
GJA9, TSSK6, VWA5B2, NTRK1, CD48, GNRH1, OR2A25, LBX2, TMEM176B, LOC390937, ATP13A4, OR5H2, IRF5, TEX101, CD274, KLRC1, SOWAHB, MUC5B, TMEM217, LRRC56, GJB5, CCNB3, SERPINE3, SLC35G6, KCNIP3,
PRELP, IGFL4, SACK1C, MAGED4, SLC5A9, OR10A2, CHADL, PDE6A, GYPB, DEFB109B, SPATS1, TRPC7, RCVRN, GOLGA6L10, HTRA4, KRT86, OR6F1, MYPN, GPR37L1, IRAG2, PHF24, ZNF593OS, RHEX, SMIM43, CFAP107,
H2BW2, TEX55, STING1, SQOR, CAVIN2, PARVG, MS4A3, LTB, GZMA, AWAT1, NSF, LITAFD, ZNF575, OR2AT4, TMEM235, ANXA10, FCER2, TBX6, FAP, PABPC1L2A, SBSN, ATP2B3, OVOL1, CCR7, EXOC3L1,
PIWIL1, PRR18, BARHL1, SCN10A, LAIR1, PRR15L, FAM25A, SHISA8, WNT7B, LMOD2, MT1M, TMEM132E, BIN2, SYTL5, ART1, CIB3, LY6G5C, PPP1R3A, GPR17, MUCL1, IER5L, DES, WFDC6, BPIFB1, HSPA1L,
CPSF4L, C11orf16, TNR, ZNF541, LCNL1, KRTAP5-11, CD52, SSR1, TBXA2R, PCDHGB1, C17orf107, IL18BP, DNTT, NLRP3, FGF7, ERAP2, RBPMS2, LMX1B, DKK1, TTC22, LDHC, AIPL1, SLC17A6, GYS2, IKZF3,
GCNT3, CPLX3, CAPS, PRDM12, CASQ1, RNASE6, NEUROD1, SPINT4, ZNF80, KLK5, AREG, AICDA, ARL13A, PITX2, CRYBA1, RDH16, SLC17A8, LOXHD1, MEIG1, CITED1, WNK4, NAP1L2, MTIF2, BHLHE41, TSNAXIP1,
OOEP, MAGOHB, RCN1, ARRDC4, PRDX1, CPNE5, PRDM7, GLRB, SRXN1, VIM, DLEC1, PXT1, DAND5, ARHGDIG, STRC, TOMM22, HNRNPA1, UMPS, SAT2, PIEZO2, SPSB2, SCARF1, NAT1, SLC37A2, H2AC16,
TMC1, LNP1, FCSK, SOAT1, MFSD1, CHPT1, MRPL39, PLPPR4, H4C9, ST6GAL1, CARM1, CROCC, IK, KLRG2, DNAJC1, ZNF593, LPP

Decreased expression (97):
PRP4K, TMEM187, S1PR5, PNMT, CXCL2, EBF3, SULT1A2, DNAJB13, PAX3, SPOCK2, PAG1, CA14, ELL3, AGO4, ARMCX6, FABP12, PPP6R1, PCDHGA12, TGM2, PRSS27, DYDC1, CERS3, CNTN3, LINC02798, JHY,
EOLA2, PROZ, NMBR, ARL14EPL, PPP1R27, NTN5, CLIC2, ANGPT4, LIME1, PHLPP1, CIMAP1B, LRRK2, ARMC12, PNPLA5, BMI1, PLSCR2, GLRX3, TTC27, APP-DT, ATP8A2, ZDHHC13, CRACDL, EMC1, CD163L1, CEP164,
NGLY1, CDC42EP2, ADGRD2, SEPTIN2, METTL9, USP7, NUP205, POLR3GL, IFT70A, FAAP24, CASD1, ZC3H13, CKS2, PRPSAP1, BCL2L12, NRF1, ZDHHC3, ZNF280C, RTL8C, NFAT5, H2BC26, RB1CC1, LRP11, LYSMD4, HLA-DRB1,
PARD3B, USP10, SNX25, SPTBN1, CRTC3, PPP1R42, CECR2, TK1, ZNF740, LATS2, ZFP1, MMP15, TNPO1, EXOC1, DNAAF9, ELP2, THBS4, HFE, FAM91A1, SCRN3, ZBTB35, CAMSAP1
